Gene list: MAP3K1 knockdown 96h PC3
Species: Homo sapiens
Database: Enrichr library L1000 Kinase and GPCR Perturbations
Set type: genes differentially expressed after knockdown, knockout, mutation or overexpression of the named gene
Resource: https://clue.io/

Up-regulated or higher (300):
ABCF2, ABHD3, ABO, ACOT11, ACTL7B, ADAM18, ADAM2, AFAP1, AFF4, AGFG2, ANKRD36BP2, APH1B, APOBEC1, ASIP, ATAT1, ATF7, ATOSB, B3GALT5, BMP6, BRF1, BRF2, C1orf159, C22orf31, CAMK4, CAPZB,
CARS1, CBLB, CCN1, CCNF, CD28, CD6, CDC25A, CDKL1, CFI, CHMP1A, CLDN1, CNGB3, COL17A1, COPE, CORO7, CPSF1, CRTC1, CRYBG2, CSNK1E, CYLC2, DDX17, DDX24, DELEC1, DMC1, DMRT1,
DNAJC28, DNM2, DR1, DRD3, DRP2, DSN1, DTX2, ECE1, EEA1, EIF5A2, ENTPD7, EPHA5, ERC2-IT1, EXOC7, FAM174B, FAM204A, FAM66D, FBXO4, FGF8, FGFR4, FLT3LG, FUBP3, GABRA3, GALR1, GART,
GDF11, GDNF, GGA3, GLP2R, GPER1, GPR32, GPR45, GPR85, GRAP, GRIA3, GRK4, GRM5, GTF2A1, GTPBP4, H2AC14, H2AC4, H3-4, H4C6, HABP4, HCRTR1, HERC4, HEXA-AS1, HGS, HIF1AN, HIPK3,
HIVEP3, HLA-DMA, HLA-DOA, HLCS, HP1BP3, HTR1E, HTR7, HUNK, IER3, IFNA2, IFNA6, IGHA1, IGKV1-5, IGKV3-20, IGKV4-1, IKZF3, IL23A, INSL6, IRS4, JMJD6, KCNA4, KCTD7, KDM5C, KIAA0087, KIAA0319L,
KIF25, KIFC1, KIR2DL4, KIR3DL3, KMT2D, KRTAP5-9, LATS1, LIMK1, LIN37, LINC01565, LINS1, LMTK2, LOC100130331, LOC100507009, LOC1720, LSS, LY6G6E, LZTR1, MACO1, MAGEB3, MAGEB4, MANEA, MAP2K5, MAP3K9, MASP1,
MBL1P, MED18, MED31, MEX3D, MINAR1, MINDY2, MNX1, MOK, MPP3, MRPS18C, MTHFSD, MTNR1A, MTO1, MUC7, MVK, MYBL2, MYL10, MYO1C, MYT1, NABP1, NACA2, NDUFAF5, NDUFAF7, NENF, NFIX,
NKX6-1, NOP16, NPPB, NR6A1, NUDT7, OR2H1, OR3A2, OTUD7B, P2RY6, PAX8, PCDH1, PCDH11X, PCDHA2, PCDHB17P, PDGFA, PDHB, PDX1, PFDN6, PGLYRP4, PHF24, PKD2L2, PLCG2, PLEKHF1, PML, PMS2P1,
POU2AF1, POU2F2, PPARD, PPEF1, PPEF2, PPP4R2, PRDM16, PRDM9, PRKAA2, PRO2012, PRSS23, PTPN21, PTPRJ, RAB28, RAPSN, RASA3, RASGRP2, RASSF8, RECQL5, RFC2, RFX1, RGR, RIT2, RNF32, RNLS,
RPL10L, RPL23AP7, RPS6KB2, SCAND2P, SEMA3D, SEPTIN6, SEZ6L, SF3B3, SIAH1, SLC10A3, SLC25A31, SLC30A3, SLC38A4, SLC7A2, SLCO1C1, SMIM2, SNRNP70, SNTB1, SOCS7, SP1, SPACA1, SPATA1, SPATA31C2, SPP1, SRC,
SRRT, SSTR5, ST3GAL4, STX16, SUV39H2, TAAR5, TAOK2, TAS2R8, TAS2R9, TBC1D22B, TBX1, TCL6, TCOF1, TEDAR, TH, THAP9, TIGD6, TLL1, TLR4, TMC7, TMEM238L, TMOD2, TNFSF10, TNK2, TNP1,
TNP2, TP53AIP1, TRAPPC10, TRBC2, TRIM48, TRMT9B, TSBP1, TSPAN32, TTR, TUBGCP2, TYRO3, VIL1, VPS33A, VRK3, VSX1, WRNIP1, WWC3, XYLB, ZBTB6, ZC2HC1C, ZCCHC4, ZNF155, ZNF355P, ZNF79, ZNRF4

Down-regulated or lower (300):
AAAS ACR ACVR1B ALDH1A2 AMELY AMPD3 ANGEL2 ANKRD2 AOX1 APBB1 APC2 ARPP19 ARSD ASIC4 ATG3 ATP11A ATP5MC3 BACH1 BCL7C BET1 BID BMP3 BMP8B BRCA1 BRD7P3
BRSK2 BTBD18 BTBD7 C14ORF56 C1orf21 C3orf36 C9ORF38 CACNA1B CACNA1I CAPN11 CATSPERG CAVIN3 CBX5 CCDC30 CCDC40 CCDC82 CCNB1 CCT8L2 CD36 CDK2 CDKN2A-AS1 CDX4 CEACAM4 CFAP410 CHAT
CHRM2 CHRM5 CHRNA4 CLMN CLP1 CNDP2 CNOT4 CNTN1 CNTN2 COPS5 COX16 CRLF2 CRX CRYGB CSNK1G1 CUL5 CYCS CYP2U1 CYRIB CYTH2 DAB1 DCP1A DDO DDX10 DHX16
DHX30 DLD DRC11 EBNA1BP2 EEF2KMT EHMT2 EIF2B4 ELAC1 ELOVL6 EMC9 ENOPH1 ERP44 EWSR1 EXT1 F10 FANCF FBXW10B FCF1 FGF16 FGF23 FLJ11710 FOXD2 FUT4 GABRB2 GABRR1
GADD45GIP1 GET1 GFRA2 GIPR GIT2 GJA9 GON4L GPC5 GPR137 GPR173 GPR4 GPRC5C GRIK4 GRIN1 GRIP1 GRK5 GRTP1 GTF3C3 GUCY2C H1-1 H2AC15 H4C13 HAL HEATR1 HMG20B
HPN HPSE2 HR44 HRC HS6ST1 IFNA10 IFT38 IL12A IL3 IMP4 IRGC ITPR2 ITSN1 JAK2 KAT6A KCNB2 KCNK7 KHDRBS2 KLHL1 LCAT LINC02249 LLPH LOC100287483 LOC100288594 LOC100506935
MAP2K4 MAP2K7 MAPK4 MAPK8IP2 MED8 MICU1 MKRN7P MMD MON2 MRPS14 MRPS2 MTF2 MTMR6 MYH6 MYO6 NAIP NDUFB4 NF1 NGDN NGLY1 NLRX1 NOVA2 NPEPL1 NTN1 NUSAP1
NYX OR10H2 OR1G1 OR6A2 OSBPL7 P2RX2 PARP1 PARP11 PCDHGA3 PCDHGC3 PCNX1 PCNX4 PDIA2 PDK2 PGAP3 PHC3 PIAS1 PIGN PLCH1 POGZ POLE POPDC2 PPP2R5A PPY2P PRKCA
PRMT8 PROZ PRSS1 PRX PSG11 PSMA2 PSMB10 QPCTL RAB3A RAD51 RAI1 RBM19 RBP3 RCVRN RGS12 RGSL1 RNF5 ROBO4 ROR1 RPL29 RPL3 RPL9 RPS21 RPS3 RPS6KA6
RREB1 RRP1B RS1 RTF1 RTF2 RYK S1PR2 SBNO1 SCCPDH SCG2 SCN10A SCN2B SDHD SEC14L5 SEPTIN2 SHANK1 SIRT7 SLC22A8 SLC5A7 SMAD4 SMAD9 SNRK SNTB2 SNX29 SPRED2
SRR SSRP1 ST3GAL6 STX6 SUMO1 SVEP1 TAF5 TBC1D29P TBK1 TBX10 TBX2 TEC TEX28 TFCP2 THOC7 TIMELESS TMEM143 TNFSF8 TNKS TPM3 TRIP11 TSR2 TSR3 TTC12 TUBA8
TUBGCP4 UBA3 ULK4 UMOD URB1 URB2 USH2A UTP18 UTP25 VPS51 VWA7 WNT1 WRN WSCD2 ZBP1 ZBTB24 ZKSCAN7 ZMYM3 ZNF134 ZNF174 ZNF287 ZNF335 ZNF764 ZSCAN32 ZZEF1
